# TIGD4

Organism: Homo sapiens
Source: CM4AI KOLF21J CRISPRi Gene Perturbation Atlas, Harmonizome

Up-regulated genes (237):
ZNF510, GNRH2, TEKTL1, UNC13C, PATE4, FSBP, AGO3, TRIM15, GALNT15, SLC17A3, CACNG3, ARAP1, NT5C1B, HTR3E, DUSP10, RPUSD4, HDLBP, IFITM5, PTGIR, TEX48, DTYMK, SLC12A3, PIWIL3, HIGD1B, TMEM52B,
NHLRC1, CFAP20, EGR2, PCDHA3, NOS1, CALML5, HIGD2B, TEKT1, DGAT2L6, GARIN4, PEG10, LONRF3, H3C13, GARIN6, OTP, HPX, EIF5, ZNF492, OR56A3, OR52A5, IRX3, CAPN14, LOC124904411, MYF6, CAMK4,
RTL9, HMGCLL1, GJB1, CPO, CCL27, OVGP1, GPR52, RNF183, TMEM184A, C19orf73, ITIH4, ISL2, TM4SF1, EMCN, TKTL1, SPINK14, C1QL3, SAA1, VSIG10L2, ERICH6B, CACNA2D4, PPP1R14D, PWWP3B, STAP1, NMUR2,
HKDC1, LTF, COL1A2, SMIM38, CDCP2, PRSS53, RASSF10, EPB42, NXPH4, WRNIP1, P2RX2, PABPC1L2A, NRGN, CCDC87, EPX, WFDC11, CNTFR, FIBIN, SPMIP2, CLCNKB, EFCAB3, SDR16C5, GRM1, SLC38A3, PAX5,
TAS2R60, ADAM7, MEPE, NPAP1, HLA-DQB2, OTUD6A, SPRR2F, TMPPE, SPMAP2L, KLHL1, MYH14, BHLHA9, TLDC2, PRPH, FUT3, CAMP, CYP26C1, NCR3, WAC, KCNA6, PTGDR, TIMM50, SLC17A8, SLC46A3, KLHL41,
SLC22A6, CCL5, AMER3, CD300LF, PPP1R3A, CD247, SPATA22, PCDH8, RSPH10B2, GOLGA8J, ORAI1, OXGR1, RFC1, FITM1, STAB1, C15orf62, TAFA3, PTPRT, BMERB1, SPP2, SLC22A14, POF1B, TEX26, SLC30A8, OR8D4,
PTH1R, DAW1, PRSS55, UPB1, BPIFC, KCNK9, DLX5, CALY, VPREB3, CLDN22, PNLDC1, ALB, PRDM1, MBD4, SLX1B, CIART, SPEF2, OAS2, FAM217B, ALDH3A2, CHRND, TBX10, KLF12, MKI67, KLHL3,
DRD2, ZACN, NCBP1, HGD, GLUD2, C1orf141, USP9X, KRTAP12-2, P2RY8, ZDHHC17, EIF4A2, OR7D2, CIDEA, KCNA5, SPATA25, GCNT3, PACC1, ZNF791, CSRP3, MS4A5, CLEC3B, CLXN, EFNB2, PXT1, IGFL2,
UGT1A8, PRDM16, CIBAR1, TENT5D, UQCRQ, STX11, DEFB107B, TMEM132D, IMPDH1, VSTM1, NPIPB8, SCRT1, PCDHA7, R3HDML, CDH10, TCF7L2, CEBPZ, PTPN20, LRRC46, CCN3, TEX261, CYP4F22, LY6K, SFTA2, LEKR1,
THOC6, SYNE3, ATP6V0A1, SLC6A3, DEPP1, MYMK, PECAM1, ERO1B, DPEP2NB, PARP6, IL12A, PLEKHG7
